Gene set: ARAF knockdown 96h HA1E
Species: Homo sapiens
Database: Enrichr library L1000 Kinase and GPCR Perturbations
Set type: genes differentially expressed after knockdown, knockout, mutation or overexpression of the named gene
Resource: https://clue.io/

Up-regulated or higher (300):
ABI3BP, ACE, ACHE, ACVR1B, ADGRB1, ADGRG3, ADRA1A, ADRA1B, ADRB1, ADTRP, AGAP2, AKAP10, AKT2, ANKRD26, ARHGEF26, ARL15, ARNT, ASIC2, ASIP, ATP1B4, ATP2B3, AVL9, B3GAT1, BCO1, BICRA,
BTBD18, BTN2A3P, BTNL3, C14ORF56, C19orf73, C1orf159, C1orf21, C2, CABP1, CABP5, CACNA1E, CACNA1G, CAMK1G, CASP9, CBFA2T2, CCDC82, CD28, CDH15, CDHR2, CDK13, CDKL1, CDKN2A, CDKN2D, CDYL, CELF1,
CEP250, CFDP1, CHRNB4, CLCN2, CLEC4E, CLEC4M, CMA1, CPN1, CPVL, CRACDL, CUL2, CYP2C19, DCC, DDR1-DT, DHX34, DIAPH3, DNAJC4, DNAJC8, DUSP6, DYRK1B, EDC4, EEF1G, EFNA5, ELK4, EML2,
EPS15L1, ERC2-IT1, ESRRB, EXTL1, FAM162A, FAM53B, FASLG, FCN2, FGF22, FLJ20712, FLRT1, FOLR2, FSCN2, FSTL4, FXYD7, FZD8, GBX1, GCNT4, GIPR, GLP2R, GP5, GPATCH1, GPER1, GPR132, GPR15,
GPR157, GPR25, GPR27, GPR37L1, GPR75, GRIK4, GRIN2B, GRM5, GRM7, GRTP1, GTF2H1, GUCY2F, GVINP1, GYS1, H4C7, HCG4B, HCN2, HCRTR2, HES2, HIC1, HNF1A, HOOK2, HS3ST3B1, HTR5A, IGSF9B,
IKBKB, IL19, IL1A, IL1RAPL1, ILF3, IQSEC3, IST1, KAZN, KCNH4, KCNIP1, KEAP1, KIF25-AS1, KLHL29, KPTN, KRT85, KRTAP4-7, LILRB5, LILRP2, LINC01558, LOC100130331, LOC100507164, LOC157562, LOC441601, LPAL2, LRRC61,
LRRTM4, MAML3, MAPK14, MAPK4, MAPK8IP1, MAST2, MCF2, MLN, MMP27, MTHFSD, MUSK, MYH15, MYH8, NACA, NADK, NBR2, NCAM1, NECTIN1, NEU3, NEUROD4, NEUROG3, NLGN3, NLRP3, NPAS1, NPAS2,
NPY4R, NR1I2, NR5A1, NXPH4, OR2B6, OR3A2, OTUD7B, PACC1, PAX3, PCDHA10, PCDHA2, PCDHGA11, PCDHGA3, PCDHGA9, PCDHGC3, PCSK6, PDCD1, PDE7B, PDX1, PFKFB4, PGP, PHEX, PHF14, PHF24, PKD2L2,
PKDREJ, PNMA3, PPFIA3, PPIA, PPP4R4, PRDM2, PRKACA, PRKDC, PRKN, PRLH, PROZ, PSG11, PSKH1, PSPN, PTPN12, PTPN22, PTPRJ, PVT1, PYHIN1, RABEP2, RASGRP2, RAX, RERE, RGS14, RNF122,
RNF8, ROS1, RPL18, RPL37, RPL7, RPS13, RPS24, RPS2P45, RPS6, RRAGB, RUNX2, SAA3P, SACK1E, SARDH, SCN10A, SCN2B, SEMA3B, SERPINA10, SERPINA3, SHANK1, SHC3, SIGLEC8, SIPA1L3, SLC12A3, SLC15A1,
SLC2A4, SLC52A1, SLTM, SMIM2, SNX1, SOAT2, SOCS1, SP3P, SPAG11A, SRPK1, SSX5, STAB2, TAOK2, TAS2R14, TBX1, TEX15, TIAL1, TMEM160, TMSB10, TNFRSF4, TNPO2, TNXB, TP53AIP1, TRAF3IP3, TREH,
TRIM15, TRPA1, TSKS, TSPO2, TTTY2, UBASH3A, UBR4, UCN, UNC93A, USP29, USP6NL, VPS53, VSX1, WRNIP1, WSCD1, YME1L1, ZBTB14, ZFHX2, ZKSCAN4, ZNF143, ZNF287, ZNF3, ZNF335, ZPR1P1, ZZEF1

Down-regulated or lower (300):
PYGO1, NCAPH2, CDH22, CENPI, HMMR, PSG1, DNAJB12, RNF31, PDCL, RHO, CRYBB2, FAM149B1, DPP3, RXFP3, TBL2, ANKRD34C, ETV3, COPZ2, RGSL1, IL16, CCDC30, COIL, SAP30BP, GPR6, TFDP3,
LMF1, TRPC4, C1orf50, KLK14, TTK, MADCAM1, SDF2, MAPK8IP3, HFE, ENTPD2, BORA, SPOUT1, ACVR2B, MAPK1IP1L, AKAP5, POLR3F, KRT83, TWF2, WSCD2, DCTD, DHDDS, UBQLN3, ZC3H7A, MRTFA, CDC25C,
RIPOR1, BBS7, TMEM242, NRXN3, PPP2R5E, CHAT, MCM3AP, KRTAP5-9, RNF170, MTNR1A, GLB1L, OR7C1, OCLM, OR1F1, FSTL1, NEK2, ZNF839, TGFB2, NTAQ1, NHERF4, USP5, ART1, HLA-DMA, RASSF1, TMEM209,
TTC27, KCNK7, ZNF821, RDH8, MR1, CCIN, CCDC93, SGF29, SLC24A1, PWP1, CIB2, STX17, LINC00474, JRK, ULBP1, FBXO24, TFIP11, PHOX2A, TRAV8-3, THOC5, SCIN, PAFAH1B2, TNP1, GEMIN8, CCHCR1,
PRSS1, GRK4, DSTNP2, SLC25A30, ZNF419, FANCA, KIR3DX1, CYP2R1, NEIL1, LOC100128640, DNAH2, BNIP1, MBD5, EPRS1, TELO2, GLE1, SH2D3A, SURF2, H2AP, NCAPH, SEC22A, RPUSD2, SGSM3, FAM76A, VAMP5,
CYP20A1, TCP11L1, HJURP, ZIC4, C3orf36, TK1, RAD51, EFCAB6, BRF2, RFX2, ASMT, RSU1, NRP2, UMPS, NT5M, FHIP2B, ACRV1, BRSK2, BOK, LARGE1, BRAP, TPM1, GPR107, MKS1, CDH18,
ARSB, SLC19A4P, RHPN1-AS1, CORT, GRIN2C, RPL23AP53, RAD1, MICAL2, KIF24, PXMP4, SLC35A3, DOC2A, VIM, UTP6, GABRD, FAHD2A, ASIC3, NUBPL, ACTL6B, PPP3CC, GTSE1, HOXA3, OAZ3, NENF, TNK1,
KRT33B, CHRNB3, OR1F2P, WDR33, XRCC6, AATF, PRDM4, WDHD1, FGF3, P2RY4, PRAMEF12, IBTK, ADAM20, TUBB6, SERPINI2, HTR3B, DCAF4, KCNK13, TOR1A, NPHP1, TRAIP, TAGLN, IFT56, FASTKD2, MYDGF,
NHEJ1, CBL, CDT1, MYCNOS, HPS6, IQCB1, CCN1, NFYB, STX2, BLVRA, CBY1, GRM1, CPT1A, ARR3, DMC1, PEX11B, CAMSAP1, ANKMY1, EXOC3, IRF4, HAND2, ZNF669, CDKL5, TUBGCP3, DRD3,
OR12D2, ONECUT1, BUB1, FOXJ2, MAPKAPK5-AS1, ZNF16, TUBA3D, TROAP, PRPF40A, TBL1Y, RASAL2, PGRMC2, INVS, NF2, KIF26B, CD80, PPARD, PES1, SKA1, TEX11, TMEM151B, PISD, GUCA1B, KCTD2, TRIM46,
FBXL4, USP22, ELAC1, SART3, GUCY1B2, BTG4, THUMPD1, ARMC9, ANKS1B, SLC5A4, DRD4, CHAF1B, MMS19, OTUD4, TONSL, MGAT5, ACOT11, KLF7, SRPX2, THRA, GNPTAB, RRH, GABRA6, PRDM5, ZNF250,
PARVB, GABRG3, BLMH, GRM4, HPS1, UGGT1, PCGF1, KIF25, SLC12A4, PLD2, CBLB, DNAAF1, ALG12, GP6, CRYBA4, ST8SIA2, MUS81, LOC100130741, POP1, OPRL1, TIMM17A, TUBA3C, MYCN, SRPK2, ST7
